Organism: Homo sapiens
Source: Harmonizome dataset Tahoe Therapeutics Tahoe 100M Perturbation Atlas
Set type: drug perturbation
Association: gene-drug perturbation associations by differential expression of gene following drug perturbation
Measurement: gene expression by RNA-seq

Increased expression (100):
GBE1 SAMD4A PLOD2 NDRG1 WAC ERO1A P4HB COPA ARIH1 GOLGA4 ZSWIM6 FMNL2 TRIO MCL1 POLR2A PUM2 IL6 SNX14 CRIM1 FNDC3B SMOC1 PITPNC1 KTN1 CTBP2 TAF15
MLLT10 MT2A UBA6 IGFBP3 HERC4 CCNY RCOR1 USP36 HELZ SRP54 GLS2 CHD1 MT1X MGAT5 MSN PTPRJ TOP1 DOCK4 BMP6 ELL2 PHLDB2 ANKRD11 SBF2 FOXO3 KCNMA1
SEC23A SLMAP SOD2 UBASH3B RICTOR SPDYA KMT2C ATXN1 SERPINE2 BNIP3L MYO1E UAP1 PDE4D RAB5A TENT2 ANGPTL4 HNRNPH1 MT1F TANC2 GLG1 FLNB ATF4 BASP1 AKAP9 EIF5
MED13 UBR2 PRELID2 TERF2IP HLA-B MAP7 SMURF2 KIF13A EXT1 ARHGAP26 EPAS1 TBC1D23 GALNT2 RAP1GAP2 GOLGB1 ANKRD12 GFPT1 PPFIBP1 STRN3 RASSF8 ITGA6 ADAM17 DDX24 ITCH TTC3

Decreased expression (100):
GAPDH FTL TXNRD1 VIM GRAMD1B HSP90AA1 PM20D1 TFPI2 TM4SF1 FGB RPL19 TOP2A NQO1 IER3 CYP1B1 HDAC9 RPLP1 RPS4Y1 RPS27A HSPA5 RPL23 RTN4 RPS21 LDHA RAD21
NAMPT TMSB10 ITGB1 PTMA BICC1 SVIL ANXA2 PKM YBX1 CALM2 IGF2 RPL35A EFNA5 RPLP0 TPT1 TUBB YWHAE RPL26 RACK1 CYRIB PABPC1 S100A6 RPS5 SEMA3C ENO1
SF3B2 EIF1 XRCC5 RPS20 MKLN1 SRGN MYL12B HNRNPA2B1 CAVIN1 GNAS BHLHE40 DENND4A RHOA TPM4 AP2B1 KLF6 RPL4 RPS16 RPS29 SIPA1L1 KIF5B RPS25 RPS12 TMEM123 RPL12
LOC112694756 RPL11 SLC38A1 SYNE2 S100A9 RPS2 BIRC3 OSMR RPL8 EEF1G RRM2 SCD RPS8 FAM168A PTP4A1 ACTG1 MORF4L1 GNB1 WDR43 LDHB RPS3 RPL31 ARL6IP1 MKI67 FTH1

Set: Celecoxib_NCI-H2030
Celecoxib perturbation in NCI-H2030 cell line (Tahoe Therapeutics)
